PTCHD3P1-ASO_G0224597_AD_04-DEGs
Homo sapiens, Enrichr library FANTOM6 lncRNA KD DEGs

Set type: genes differentially expressed after knockdown, knockout, mutation or overexpression of the named gene
Resource: https://fantom.gsc.riken.jp/6/

Up-regulated or higher (408):
ABCA5 ABCC5 ADAM33 ADAMTS10 ADAMTS6 ADAMTSL1 ADCK5 ADCY4 ADGRL1-AS1 AFF3 AFG3L1P AGBL3 AGO4 AGPAT4 AHSA2P AKAP13 ANKRD10 ANKRD13D ANKRD36 ANKRD36B ANKRD36C APBB3 APOLD1 ARHGAP33 ARHGAP42
ARHGEF28 ATAD2B ATG16L2 ATOSA AUTS2 BMS1P4 BNC2 BTBD19 BTBD9 C12orf75-AS1 C1RL-AS1 CACNA1A CACNA1C-IT2 CACNB1 CAMKK1 CAPRIN2 CATSPER2 CBLB CCDC14 CCDC144BP CCDC57 CCDC7 CCNL1 CCNL2 CCNT2
CCT6A2P CDKL3 CENATAC CEP112 CEP128 CEP83 CEP85L CEP95 CHKB CHKB-CPT1B CHRM3 CLCF1 CLCN6 CLEC2D CLHC1 CLK1 CLK2 CLK4 CLMB CLSTN3 CMYA5 CNIH3 CNTLN CNTRL COL24A1
COL27A1 CORO7-PAM16 COX10-DT CPEB2-DT CPLANE1 CPNE7 CREBZF CROCCP2 CROCCP3 CSAD CSMD2 CTC1 D2HGDH DAPK2 DCLK2 DCUN1D2 DDX55 DGKE DHX35 DIAPH2 DISC1 DLEU2 DMTF1 DNASE1 DOP1A
DPF3 DPY19L2 DYNC2H1 DZIP1L ECHDC2 EFCAB13 ENOSF1 EOLA2-DT EP400P1 EVC2 FAM156B FAM86B3P FAM86HP FANCA FBXO43 FLCN FMN2 FNBP4 FRG1-DT FRMD6-AS2 FSD1L FSIP2-AS2 FTX GABBR1 GATD1-DT
GBA1LP GCC2-AS1 GNAS-AS1 GOLGA8A GOLGA8B GPCPD1 GPR132 GPR157 GRHL1 GRIK5 GSE1 GUSBP1 GUSBP11 GUSBP9 HACE1 HDAC4 HDAC9 HECTD2 HERC2P9 HMBOX1 HMGA2 HSD17B7P2 HYCC2 IFFO1 IHO1
IL11 INPP5E IPPK ITGB1-DT JARID2 JMJD1C KANSL1 KANTR KCNH1 KCNQ5 KDM4C KDM6A KHDC4 KIF26B KIRREL3 KLF12 KMT2C KNTC1 KRIT1 KYAT1 L3MBTL1 LARP4B-DT LENG8 LENG8-AS1 LINC-PINT
LINC00106 LINC00115 LINC00174 LINC00472 LINC00673 LINC01265 LINC01572 LINC02615 LINC03009 LOC100130370 LOC101929710 LOC105378663 LOC374443 LRP1B LRP5L LRRC37A3 LRRC37B MACROD2 MAGI1 MAGI2 MALAT1 MAP3K14 MAPK8IP3 MATCAP1 MBTD1
MCTP2 MDM4 MEG3 MHENCR MICU3 MIR138-1 MIR155HG MIR22HG MIR31HG MIR3677HG MIRLET7BHG MLLT10 MNMIP1 MOK MORN1 MOV10L1 MPP3 MRNIP MRPS31P5 MSH5 MSH5-SAPCD1 MTBP MTMR9LP MVB12B MZF1
NAA16 NAALADL2 NAPB NAV2 NCR3LG1 NEAT1 NFKBID NGF NHS NKTR NLGN1 NLRC5 NPIPB2 NPIPB5 NR2F2-AS1 NRF1 NSUN5P1 NUDT16-DT OSBPL6 OTUD3 PABPC1L PARAIL PARD3B PARP6 PBX3
PBX4 PCCA PCGF3-AS1 PDE1C PDE7A PDPR2P PDXDC2P PDXDC2P-NPIPB14P PGS1 PIF1 PILRB PLA2R1 PLCB4 PLEKHM1 PLK3 PLXNB3 PMS1 PMS2P3 POLG2 POLM POLR1HASP PPP1R12B PRDX6-AS1 PRH1-TAS2R14 PRKCE
PRKG1 PRKY PRPF40B PRR4 PRRT2 PSD3 PTBP2 PTGIR PVT1 RAD51B RAD9A RALGAPA1 RANBP17 RAPGEF6 RASA2 RCL1 RFX3-DT RFX8 RGL3 RGPD2 RGS7 RNF207 RNPC3 RNU2-11P RPL32P3
RPSAP52 RRN3P3 RRP7BP RSRP1 RTEL1 RTEL1-TNFRSF6B SAMD3 SAP30L-AS1 SCAPER SCN8A SCNN1D SDHAP1 SDHAP2 SDHAP3 SDHAP4 SEC61A2 SEPTIN7P2 SFI1 SGIP1 SHPRH SLC16A1-AS1 SLC26A6 SLC38A6 SLC4A7 SLC60A2
SLC7A5P1 SLC9A5 SMG1P1 SMG1P3 SMG1P5 SMPD4BP SNHG20 SNHG26 SOX6 SPACA6 SPIN3 SPRED3 SPRY4-AS1 STAG3L1 STAG3L5P STAG3L5P-PVRIG2P-PILRB STARD9 STK36 STRIP2 STX18-AS1 STX1B SUGT1P3 SYNGAP1 SYT1 TAF1D
TANC1 TANC2 TARBP1 TENM4 THSD4 THUMPD3-AS1 TMEM117 TMEM147-AS1 TMEM198B TMEM91 TNK2 TRAF5 TRERF1 TRIM66 TSPOAP1 TSSC2 TSSK3 TTC34 TTLL11 UAP1L1 UBE2Q2P1 ULK4 UTY UVRAG VPS13B
WASH2P WDFY2 WDR27 WDR90 WHRN WSB1 WTAPP1 ZBTB20 ZDHHC21 ZFC3H1 ZFYVE27 ZMYM1 ZNF224 ZNF236 ZNF292 ZNF335 ZNF37BP ZNF518A ZNF536 ZNF550 ZNF587B ZNF594 ZNF594-DT ZNF680 ZNF692
ZNF708 ZNF767P ZNF77 ZNF783 ZNF789 ZNF81 ZNF90 ZNF91

Down-regulated or lower (32):
- AKR1C2 (aldo-keto reductase family 1 member C2)
- ARG2 (arginase 2)
- ATP5PD (ATP synthase peripheral stalk subunit d)
- CARD16 (caspase recruitment domain family member 16)
- CTSK (cathepsin K)
- CYP7B1 (cytochrome P450 family 7 subfamily B member 1)
- DPT (dermatopontin)
- DRC10 (dynein regulatory complex subunit 10)
- GCHFR (GTP cyclohydrolase I feedback regulator)
- GSTM3 (glutathione S-transferase mu 3)
- HLA-DPB2 (major histocompatibility complex, class II, DP beta 2 (pseudogene))
- HSH2D (hematopoietic SH2 domain containing)
- IFT38 (intraflagellar transport 38)
- IGF2 (insulin like growth factor 2)
- NDRG1 (N-myc downstream regulated 1)
- PDGFRL (platelet derived growth factor receptor like)
- PDPN (podoplanin)
- PIGP (phosphatidylinositol glycan anchor biosynthesis class P)
- PIK3CD-AS2 (PIK3CD antisense RNA 2)
- QPCT (glutaminyl-peptide cyclotransferase)
- RPL23A (ribosomal protein L23a)
- RPL23AP57 (ribosomal protein L23a pseudogene 57)
- RPL36A (ribosomal protein L36a)
- RPL36A-HNRNPH2 (RPL36A-HNRNPH2 readthrough)
- SERPING1 (serpin family G member 1)
- SLC48A1 (solute carrier family 48 member 1)
- SNORA52 (small nucleolar RNA, H/ACA box 52)
- SOX4 (SRY-box transcription factor 4)
- SVIL-AS1 (SVIL antisense RNA 1)
- TNFRSF21 (TNF receptor superfamily member 21)
- TUBBP1 (tubulin beta pseudogene 1)
- ZDHHC12-DT (ZDHHC12 divergent transcript)
